Organism: Homo sapiens
Source: Enrichr library LINCS L1000 Chem Pert
Set type: genes differentially expressed after treatment with a drug or compound
Resource: https://clue.io/

Up-regulated or higher (32):
PPP2R5D, AHSG, TRMO, ZNF10, PNLIPRP2, GNL3L, ABHD2, DUSP3, ACTN2, GYG1, ANPEP, MNAT1, RPA2, C5, BTF3P11, DGLUCY, GLO1, ASPN, ETV5, FGA, IFNA2, LHCGR, ACP1, NQO2, CCL25,
MCOLN1, FRS3, NOTCH1, DSG2, CTRB2, EZH1, DAG1

Down-regulated or lower (17):
ADAT1, AICDA, ALOX5AP, API5, CCDC33, CLU, HAT1, HOOK2, HSPG2, HUNK, HUS1, IPO9, MIA2, PDE4DIP, WWC2, ZNF783, ZNHIT2

Gene list: CPC006 HCC515 6H-cyclosporine-10.0
